# PAIP1

Organism: Homo sapiens
Source: Harmonizome dataset CM4AI KOLF21J CRISPRi Gene Perturbation Atlas
Set type: gene perturbation
Association: gene-gene perturbation associations by differential expression of gene A following perturbation of gene B
Measurement: gene expression by RNA-seq

poly(A) binding protein interacting protein 1. The protein encoded by this gene interacts with poly(A)-binding protein and with the cap-binding complex eIF4A. It is involved in translational initiation and protein biosynthesis. Overexpression of this gene in COS7 cells stimulates translation. Alternative splicing occurs at this locus and three transcript variants encoding three distinct isoforms have been identified. [provided by RefSeq, Jul 2008] (NCBI Entrez Gene Database, 10605)

Increased expression (198):
TAS2R3, PTPN22, LONRF3, FRK, TAS1R1, NRAP, THSD1, ATP11C, PLVAP, OR2A1, HSPB2, SCGB1A1, OR6F1, SYTL4, RHEX, ZNF804A, MOBP, GJB6, FAM240C, SCGN, MS4A4A, PPBP, SCGB3A1, PDIA2, WNT8B,
CHRNG, SRPX2, SIX2, HLF, ZACN, TMEM52B, TMCO5A, HBZ, ZNF19, ZNF669, ZNF668, HORMAD1, TMEM72, TDRD6, CACNG1, H2BW2, TRPV1, MYBPC3, AVPR2, TRIM42, RFPL2, MYOM2, MUC5B, OR2AG2, GSTM5,
TCP11, SH2D6, PDZD9, DLL4, ARRDC5, LOC124903317, VSIR, CAPN9, STMN4, IGSF22, OR1C1, MYPN, HTR3C, TAF1L, RTL9, ELAPOR2, COXFA4L2, SPATA31G1, OR56B2, SPMIP3, EZHIP, CFAP276, CPHXL, H2BC3, AIMP2,
LRRN4CL, LTF, DEFB1, OAS1, SLFN14, OR2A2, CPNE6, FPR2, SYCP1, TAS2R9, GHSR, LIX1, PACSIN3, FGFBP2, STARD6, BLNK, CLDN24, ARMS2, CFAP45, GOLGA7B, GPR4, HHIPL2, HHATL, STK38L, SMIM24,
IER3IP1, EMX2, BPIFB3, SLC6A17, SULT2A1, EHF, HSD17B13, POF1B, PPEF2, LST1, DBX2, HAMP, CT55, OR56A3, CEBPE, CST1, TRIM50, ODF4, IGLL1, GOLGA8M, DCN, CYP2D6, RBBP8NL, RAB6C, SERPINB7,
TM4SF19, SLC6A20, AFF4, OR14J1, DHH, EGR3, NTSR2, KLK6, TRAPPC9, PRR35, KCNV1, DLX2, C22orf31, TRPM2, TAS2R43, ZPLD1, RBP4, ANXA1, THEMIS, STEAP4, FAM9C, UPF3A, SLC10A6, OR51I2, SENP7,
OR14A2, NRGN, R3HDML, CYP4B1, MAS1, MEIG1, ACY3, C2orf78, CCNO, TMPRSS13, HMX3, CCDC166, AIPL1, SPACA3, GALNT15, CD8A, ATP6V0D2, ZNF638, TPPP, RGS8, NXPH3, CELF6, PTPN7, CACFD1, SPX,
CITED1, DHRS4, PIK3CB, CFAP68, IGIP, COPS2, GLRA1, BNIP1, YTHDC2, TBC1D28, FAAP100, LENG9, CCPG1, RPL7L1, PRMT7, UBQLN1, SLC5A5, CNOT6, CAMK2N2, SMTNL2, MST1R, MLYCD, ZNF665

Decreased expression (81):
CYP2U1, TMEM229A, SHISA7, POLR2J2, SF3A2, PLGLB1, CYP4Z1, TSC22D1, LDHC, C1orf146, TMC3, SULT6B1, DYNAP, SLC37A2, SPINK14, HAS1, LRG1, AJM1, CFAP119, PLAAT2, GPRASP3, LOC112694756, PDF, OOSP1, ARHGEF33,
INKA2, PTPRH, FOXD1, DDX41, MYL5, SPON2, ANKRD37, EMP1, LCNL1, RNFT1, IFI35, HSD17B8, PDCD1LG2, CHKB, EGR2, CNR2, FNDC8, HSPB8, SLC17A6, SNAP91, SMCO2, PAIP1, CHST8, KCNC4, RAB23,
TUT4, C10orf88, ZIC3, TRAM1L1, KEAP1, SREBF1, PRR19, GTF2E1, XRRA1, WIPF3, VWCE, MAST2, DNAI2, KLHDC10, MTMR7, GRB2, SERPINF2, OR2A7, MYO18B, RAG2, ZNF704, OLFM2, CNGA1, ANP32E, RNF157,
RELA, MMP16, MMP28, CACNB4, RELT, WDR19
